Organism: Mus musculus
Source: Enrichr library Gene Perturbations from GEO
Set type: genes differentially expressed after knockdown, knockout, mutation or overexpression of the named gene
Resource: http://www.ncbi.nlm.nih.gov/geo/

Up-regulated or higher (287):
Myo1f, H2bc4, Wdhd1, Oxct1, Tmem181b-ps, Abca5, A130064L14RIK, Rrm2, Tspan13, Klf7, B230214O09Rik, Pfn2, Ifnar1, Cd200, Dnaaf4, Xist, Cdc42ep3, Sec16b, Tax1bp3, Klf10, E430014B02Rik, Capn2, Pim1, Hba-a1, Ints6l,
Myadm, Ccr6, Cep19, GM19858, Ndc80, Itga6, Sgms1, Map2k6, Gm11346, 4833423F13Rik, Bicra, B130040O20Rik, Smpdl3a, 4930595D18Rik, Hemgn, C79468, 5830443J22Rik, Antxr2, Rflnb, Herpud1, Spns2, AA415038, Serinc5, Zmym5, Klhdc1,
Ap3s1, A430061O12Rik, Rrad, Anxa5, Smc4, Pbk, Mfhas1, 2610008E11Rik, Hycc1, Hmgb3, Tlr1, Hnrnpll, Gadd45g, Ltk, Sh2d1a, Cpm, Rgcc, A430108E01RIK, Atosa, Klhl24, Basp1, Kynu, Jun, Tubb2b, Add3,
Ank, 4930579G24Rik, LOC100505067, Cd83, A130012E19Rik, 4930426D05Rik, Hepacam2, D930050J11, Lyz1, Hspa2, Xkrx, Rgs13, Akap12, Mex3b, Rhoq, Sgk1, Dnase1l1, Aldh6a1, AA617406, Eeig2, Gimap3, Ano6, 9130004J05Rik, Gm2590, Hbb-b1,
Nid1, Neat1, Fcgrt, Afp, Cxxc5, AW046287, Smim13, Ccpg1, Thy1, Pmaip1, Chsy1, Lig4, Fam120aos, Trps1, D19Ertd409e, Ccnb2, 5830408C22Rik, Hexb, Fcer2a, AY512938, 9030425P06Rik, Cdc25b, Ppm1m, E430024C06RIK, Usp53,
Crisp3, Igha, Phlda1, Reep5, Bcl11b, Arrb1, Smad4, Dusp4, C80998, LOC75771, C230066G23Rik, Dnajb14, Klhl14, Vim, Gucd1, GM19729, Cisd3, St8sia6, Gprc5b, Lgals3, AU022434, Zfp667, B3glct, 3110080O07Rik, LOC381765,
Lrrc8b, Atp2b1, 5930405F01Rik, Hbb-b2, E330020D12Rik, Aicda, Hspa1b, Zfp871, Pcmtd1, Dexi, Gpr155, Tcp11l2, F2r, AI504432, Pira2, Spint2, 2310035P21Rik, Gxylt1, Cd55, Pira1, Prmt2, Megf9, H1f2, D430030G11Rik, Mfsd6,
Smad1, Ago4, Hspa1a, Socs3, A730059M13Rik, Kctd12, Gcsam, Gm6756, Pbrm1, Cxcl2, Jchain, Chil3, Cnksr3, Nbeal1, BB163080, Atg16l2, Spaca1, Camk1d, H2-Q2, Ddb2, Slc36a4, Zfp810, Cnpy4, GM19773, Btg1,
Lactb, 4933426B08Rik, Sat1, Zscan18, Sh3bp5, Atp1b1, Myo1g, Tmem71, Slc35d2, Zscan26, Stk26, D5Ertd121e, Mki67, Lrrc8c, Gm4924, 9930031P18Rik, D330040H18Rik, Gramd1a, Snx14, Dipk1a, Cd3g, Flna, Tshz1, Ckap4, 5330403D14Rik,
Csrp2, Tuba1a, Slc35d1, Itm2a, Fbxo5, Cdc42bpg, Sbk1, Retreg1, Rasa3, LOC553089, E2f2, Bptf, Arhgap6, Acot9, C78339, Ifngr1, Cpt1a, Gad1, Gm4274, Fos, C230085N15Rik, 4631423B10Rik, Ptger4, Emp3, AU019559,
Itgb7, AI467606, Rassf6, Appl2, Stmn1, Dusp1, Adrb2, Evi5, Pip4p2, LOC100504348, Pglyrp1, Frat2, Bex1, 1200015M12Rik, LOC100503146, Zmat3, Cat, LOC100504949, Dusp6, Prkcb, AU014972, Nrep, Rps6ka5, Klf2, Ccne2,
Pgrmc1, Lrif1, D530037H12Rik, Selenop, Alcam, Il4i1b, Il27ra, Egr1, Lyz2, Gkap1, C77673, Ndrg1

Down-regulated or lower (313):
1600014C10Rik, 4930518I15Rik, 5830411K21RIK, A630072M18Rik, Abcb1a, Ackr3, Adar, Agrn, AI607873, AIM1, Ankfy1, Hap1, Apex1, Apobec3, Arid5a, Asb13, Asns, Atp10a, AU019157, AW011738, AW112010, B4galt5, BC147527, Bst2, Calhm6, Capn5,
Carmil1, Casp4, Ccnd2, Ccrl2, Cd274, Cd300lf, Cd69, Cd86, Cdh1, Cep15, Cep57, Cgas, Chac2, Chchd2, Chic1, Chlsn, Chmp4b, Clec10a, Clta, Cmpk2, Col23a1, Cox18, Csprs, Cxcl10, Cybb,
Daxx, Dbnl, Dctd, Ddx60, Dhx58, Dll1, Dop1b, Dpp4, Dtx3l, Ehd3, Ehd4, Eif2ak2, Eppk1, Epsti1, Ermap, Etv6, Evi2a, Fap, Fbl, Frmd4a, Gapdh, Gbp10, Gbp2, Gbp2b, Gbp3,
Gbp6, Gbp7, Gbp8, Gca, Gm11772, Gm20559, GM2397, Gm5817, Gm7592, Gm7609, Gm9706, Gmppb, Got1, Gpm6b, Gpr171, Gramd2b, Grn, Gtf2f2, Gvin1, Gypc, Gzmb, H2-K1, H2-Q6, H2-Q7, H2-Q8,
H2-T22, H2-T24, H4c3, Hck, Helz2, Herc6, Hk2, Hmgn3, Hmox2, Hook2, Hsh2d, Hsp90ab1, Hspe1, Ifi202b, Ifi203, Ifi204, Ifi209, Ifi211, Ifi213, Ifi27l2a, Ifi27l2b, Ifi35, Ifi44, Ifi44l, Ifi47,
Ifih1, Ifit1, Ifit1bl1, Ifit2, Ifit3, Ifitm3, Igtp, Iigp1, Il12rb1, Il15, Inpp1, Ipo4, Irf7, Irf9, Irgm1, Irgm2, Isg15, Isg20, Kars1, Klk1, Lacc1, Lap3, Larp1, Lgals3bp, Lgals9,
LOC100041885, LOC100503923, LOC100505088, LOC640746, LOC664787, Ly6a, Ly6c1, Mcoln3, Mettl1, Mgst2, Mir17hg, Mitd1, Mlkl, Mndal, Mpeg1, Mrpl30, Ms4a4c, Ms4a4d, Mx1, Mx2, Mybbp1a, Nmi, Naa20, Naa25, Nampt,
Nceh1, Nhp2, Nit2, Nlrc5, Nmral1, Myc, Notch1, Nsun2, Nt5c3, Oas1a, Oas1b, Oas1c, Oas2, Oas3, Oasl1, Oasl2, Ogfr, Ogfrl1, Osbpl5, P2ry14, Parp10, Parp11, Parp12, Parp14, Parp9,
Pfkfb3, Pgd, Phb1, Phf11d, Phgdh, Pkib, Pkm, Plaat3, Plac8, Pml, Pno1, Pnpt1, Pold2, Ppa1, Ppm1k, Psat1, Psmb10, Psmb8, Psmb9, Psme1, Psme2, Rabepk, Ranbp1, Rasa4, Rcc2,
Rfc3, Rigi, Rilpl1, Rnf114, Rnf213, Rrp12, Rsad2, Rtp4, Rundc3b, Samd9l, Samhd1, Serpina3g, Setdb2, Sfxn2, Sgcb, Sh3bp2, Shfl, Sidt1, Slc15a3, Slc25a22, Slc7a5, Slfn1, Slfn2, Slfn5, Slfn8,
Slfn9, Slirp, Smg7, Snhg12, Snhg4, Xdh, Sp100, Sp110, Srm, St6galnac4, Stat1, Stat2, Stoml1, Tapbp, Tcof1, Tdrd7, Tent4a, Tgtp1, Timm10, Tlr3, Tlr7, Tmem140, Tmem184b, Tmem192, Tmod4,
Tnfsf10, Tomm70a, Tor1aip1, Tor1aip2, Tor3a, Tpst1, Trafd1, Treml6, Trim12c, Trim14, Trim21, Trim25, Trim30a, Trim30d, Trim34a, Tsacc, Tspo, Uba7, Ubald2, Ube2l6, Ubr4, Usp18, Usp25, Vars1, Vcpip1,
Vps37b, Vps54, Xaf1, Zbp1, Zcchc18, Zcchc2, Zdhhc14, Zeb2, Zfp365, Zfyve26, Znfx1, Zup1

Gene set: Ifnar1 KO mouse GSE3203 sample 879
Study: GSE3203
